LJP005 HEPG2 24H-erlotinib-10
Homo sapiens, Enrichr library LINCS L1000 Chem Pert

Set type: genes differentially expressed after treatment with a drug or compound
Resource: https://clue.io/

Up-regulated or higher (49):
- AKR1B10 (aldo-keto reductase family 1 member B10)
- AQP3 (aquaporin 3 (Gill blood group))
- ASNS (asparagine synthetase (glutamine-hydrolyzing))
- ASS1 (argininosuccinate synthase 1)
- ATF3 (activating transcription factor 3)
- CARS1 (cysteinyl-tRNA synthetase 1)
- CD55 (CD55 molecule (Cromer blood group))
- CD9 (CD9 molecule)
- CHI3L1 (chitinase 3 like 1)
- CHST15 (carbohydrate sulfotransferase 15)
- CPD (carboxypeptidase D)
- CSTA (cystatin A)
- DDIT4 (DNA damage inducible transcript 4)
- EIF4EBP1 (eukaryotic translation initiation factor 4E binding protein 1)
- GMPR (guanosine monophosphate reductase)
- GNAI1 (G protein subunit alpha i1)
- IARS1 (isoleucyl-tRNA synthetase 1)
- ITGAV (integrin subunit alpha V)
- KLF9 (KLF transcription factor 9)
- LITAF (lipopolysaccharide induced TNF factor)
- MAP1B (microtubule associated protein 1B)
- MIR22HG (MIR22 host gene)
- MME (membrane metalloendopeptidase)
- MTHFD2 (methylenetetrahydrofolate dehydrogenase (NADP+ dependent) 2, methenyltetrahydrofolate cyclohydrolase)
- MTSS1 (MTSS I-BAR domain containing 1)
- NAMPT (nicotinamide phosphoribosyltransferase)
- NELL2 (neural EGFL like 2)
- NIBAN1 (niban apoptosis regulator 1)
- NINJ1 (ninjurin 1)
- PCK2 (phosphoenolpyruvate carboxykinase 2, mitochondrial)
- PHC2 (polyhomeotic homolog 2)
- PHGDH (phosphoglycerate dehydrogenase)
- PPM1H (protein phosphatase, Mg2+/Mn2+ dependent 1H)
- PSAT1 (phosphoserine aminotransferase 1)
- PTN (pleiotrophin)
- RCN1 (reticulocalbin 1)
- S100A2 (S100 calcium binding protein A2)
- SARS1 (seryl-tRNA synthetase 1)
- SELENOP (selenoprotein P)
- SHMT2 (serine hydroxymethyltransferase 2)
- SLC38A1 (solute carrier family 38 member 1)
- SLC7A1 (solute carrier family 7 member 1)
- SLC7A11 (solute carrier family 7 member 11)
- SOD2 (superoxide dismutase 2)
- TARS1 (threonyl-tRNA synthetase 1)
- TRIB3 (tribbles pseudokinase 3)
- YARS1 (tyrosyl-tRNA synthetase 1)
- ZFAND5 (zinc finger AN1-type containing 5)
- ZSCAN18 (zinc finger and SCAN domain containing 18)

Down-regulated or lower (31):
- IGLJ3 (immunoglobulin lambda joining 3)
- VAV3 (vav guanine nucleotide exchange factor 3)
- PROM1 (prominin 1)
- IGKC (immunoglobulin kappa constant)
- IL17RB (interleukin 17 receptor B)
- LRRC17 (leucine rich repeat containing 17)
- IGKV4-1 (immunoglobulin kappa variable 4-1)
- IGHM (immunoglobulin heavy constant mu)
- PLK1 (polo like kinase 1)
- PRC1 (protein regulator of cytokinesis 1)
- IGLV2-23 (immunoglobulin lambda variable 2-23)
- NEK2 (NIMA related kinase 2)
- IGKV1-5 (immunoglobulin kappa variable 1-5)
- CYBA (cytochrome b-245 alpha chain)
- LOC100505650
- ARMCX2 (armadillo repeat containing X-linked 2)
- NME4 (NME/NM23 nucleoside diphosphate kinase 4)
- GRB14 (growth factor receptor bound protein 14)
- POLE2 (DNA polymerase epsilon 2, accessory subunit)
- IDI1 (isopentenyl-diphosphate delta isomerase 1)
- SFRP1 (secreted frizzled related protein 1)
- RND3 (Rho family GTPase 3)
- ANP32E (acidic nuclear phosphoprotein 32 family member E)
- IGHD (immunoglobulin heavy constant delta)
- MSMO1 (methylsterol monooxygenase 1)
- IGL (immunoglobulin lambda locus)
- DIRAS3 (DIRAS family GTPase 3)
- BEX1 (brain expressed X-linked 1)
- HMGCR (3-hydroxy-3-methylglutaryl-CoA reductase)
- IGLV3-19 (immunoglobulin lambda variable 3-19)
- TMEM97 (transmembrane protein 97)
